Organism: Homo sapiens
Source: Harmonizome dataset LINCS L1000 CMAP CRISPR Knockout Consensus Signatures
Set type: gene perturbation
Association: gene-gene associations by differential expression of gene A following perturbation of gene B
Measurement: gene expression by L1000 assay

Increased expression (250):
BAMBI, GRB7, RGCC, RPS4Y1, IGFBP2, SCGB2A1, BPHL, TSPAN8, TM4SF1, SPON1, NEDD9, CYP4B1, SCGB1D2, AQP3, MGP, ZNF395, HOXB2, CCN2, PALMD, CLIC5, FABP1, ASRGL1, CXCL2, ITGA6, MYH11,
SCGB1A1, ID4, NKX3-1, MUC16, HAT1, EFNA1, GPD1L, WWTR1, GSAP, EIF1AY, AZGP1, ID1, CX3CL1, PCK1, MPZL2, TMEM14B, RAB4A, SKIC8, WEE1, MEF2C, ARL4A, PUF60, JCHAIN, SERPINF1, HEY1,
A2M, CCNB2, WFDC2, HNRNPA3, SLC47A1, RAI14, ST6GAL1, STEAP1, IFRD2, DYRK3, MMP7, BHLHE41, TPM2, ZW10, TSPAN1, CXCL14, MATN2, SOX17, ELF3, FZD10, KCNN4, C1orf115, FOLR1, C7, SLC44A4,
RRAS2, SUCLG2, HMGB3, ESR1, LSM2, FLRT2, GAS1, SEPTIN10, STOM, DES, PRKCA, PDE4B, CXCL1, MMP12, DOK5, SLC15A2, NDRG2, ACOX2, BBOX1, BTG2, KDM5D, LYPD1, IARS2, LTB, GMDS,
PLEKHF2, RPIA, TCIM, TNS1, SCGB2A2, SERPINB6, GGH, GIMAP4, ANPEP, MDFIC, MDK, STON1, CHKB, KRCC1, ANKS1B, KLK3, KLK2, ECI2, WT1, MSMB, MEIS1, IMPDH2, VANGL1, LGR4, LRIG1,
ACTG2, LGALS13, SYNM, RFC2, CD58, CRIP1, FBXO21, LAPTM4B, GJA1, EPHB4, RAG1, CLDN4, RCN2, SVIL, INAVA, SIRT3, ST6GALNAC2, GRAMD1C, C1QBP, PDLIM3, DCXR, ACE2, FRMD4B, RANBP1, SATB2,
CYBRD1, TAGLN, FCHSD2, AGTR1, DDX11, ADGRG2, RLIG1, IDO1, FRZB, GIMAP6, HACD3, MRTFB, ERBB4, SLC35A3, DDX3Y, TMEM47, ROCK2, NUDT4, SPRED2, LGR5, GIPC2, PTP4A3, SELE, PMP22, ANP32A,
CEACAM5, SPARC, FOSB, ENOSF1, MTERF3, USP7, CCL2, COL3A1, HPGD, SELENOW, ARID4A, STOML2, ABCC4, ATRAID, TOX3, PPA2, ODC1, ATP2A2, RAI2, EPHX1, NRN1, ADAMDEC1, PEG3, EMX2, SLC5A1,
IGLL1, KRT15, BCHE, CCR2, DDHD2, FLI1, NEFH, NETO2, CD2, ITGB3BP, DPYSL3, NNMT, PBX1, CASP2, AUTS2, GLUL, LRRC8B, IL1RAP, GUK1, AQP1, TTC19, CLCA4, CADPS2, CLU, UBE2J1,
SIK1, CP, NIPSNAP2, AOC3, ATP7B, CEACAM1, PDK1, PTGDS, MIPEP, RAB21, AHCY, SELENBP1, GCHFR, BIRC5, MMRN1, ALDH5A1, FILIP1L, ATP2B4, TBC1D4, MAP2K6, PRRX1, BZW1, GPM6A, EPHA3, ANGEL2

Decreased expression (248):
DHRS2 S100A12 RAD23B SERPINB2 PROM1 DDIT3 S100P NEAT1 S100A9 STK10 G0S2 SERPINA1 NAMPT SLC38A1 MAGEA3 PDIA3 CHAC1 KCNJ16 ASS1 HSPA6 PXDN ACSL1 S100A8 REG1A PLOD2
CDA STC2 ERAP2 INSM1 ISG15 S100A7 HIRA MAP7 BASP1 MAP4K4 ARG1 RAP1GAP2 IL1R2 ADCY1 CXCL8 MFSD1 C5AR1 CDKN1A ATG3 FGA F5 PRSS3 PLEKHM1 SULT1C2 TM4SF4
PI3 RELB IFIT1 S100A11 TFPI2 CTSA ACTN1 GAS7 HMGCS1 CEACAM8 CCN3 GAB2 CST6 TPD52L2 DEFA4 NAP1L2 HP MX1 GAL IL1RN QDPR COL4A5 SCG5 UBL3 PLIN2
NPTX2 VNN2 ALDH2 PPIF CTSE BTF3P11 FCN1 COTL1 CXCL12 INHBA ADM PTER IFT20 ASNS RFC5 SEC62 IGFBP5 SPINK1 DCT NID2 FPR1 TYMP SLC7A5 ADCY9 GM2A
SLC7A1 COL6A2 PPL CSTA TMEM158 RHOB CAMP KRT19 IFIT3 GLA FGB RIN3 KCNK12 ADAMTS5 FGG RGS16 DDX42 SLC39A14 FCGR3B GALNT14 HERPUD1 TEX10 CLIC3 OGFRL1 FZD7
MAGEA12 TFF1 UBE2E1 MAGEA1 NMU KLHL24 UCHL1 PHIP HILPDA IGHMBP2 CLTB ANXA3 MAP1LC3B BPI JARID2 CTSL XIC CADM1 PLBD1 PLXNC1 HSPB1 SLC2A5 SLC37A1 G6PD GALC
DLST GBA1LP VLDLR GOLGA8H LOXL2 ARMCX3 TFF2 ABAT COX6A1 CA12 HSPA5 SFRP1 RFTN1 PLAAT3 VCAN L1CAM TUFT1 STC1 SLC25A46 PLXNB2 MAGEA10 ANXA10 FEZ1 SPON2 TG
IER5 SKAP2 VNN1 ATP8B4 APMAP LSP1 MUC1 SERINC1 TDO2 CEBPG ATG2A TIGAR HSD17B11 CRISPLD2 TAOK3 PICALM EHHADH FBXL5 TSC22D2 DNAJC7 ABLIM3 GPM6B F12 DIO2 MAPK8IP3
HBD MCOLN1 HTATIP2 CCND2 VAMP3 TCN1 PARP8 ADAP2 SIL1 NEUROD1 SPINT1 P4HA2 ENTPD1 ATP6V0E1 KDELR3 MYRF PTGER4 MAL THBS2 TNIP1 SLC2A3 NFE2L1 KCNMB4 DSE TP53BP1
GOLT1B CCR7 ADAM12 TRIB3 TENM1 PHACTR2 ELOB TTC39A MITF KLF9 BEX1 TGFBI ARL14 SLC10A3 SSX1 EML3 CD14 TNKS2 RRAGD H2BC12 RTL8C MAP9 HPCAL1

Set: GATA3
GATA binding protein 3. This gene encodes a protein which belongs to the GATA family of transcription factors. The protein contains two GATA-type zinc fingers and is an important regulator of T-cell development and plays an important role in endothelial cell biology. Defects in this gene are the cause of hypoparathyroidism with sensorineural deafness and renal dysplasia. [provided by RefSeq, Nov 2009] (NCBI Entrez Gene Database, 2625)
Link: https://ncbi.nlm.nih.gov/gene/2625
